Set: C20orf197 OE human GSE9951 sample 1575
Species: Homo sapiens
Database: Enrichr library Gene Perturbations from GEO
Study: GSE9951
Set type: genes differentially expressed after knockdown, knockout, mutation or overexpression of the named gene
Resource: http://www.ncbi.nlm.nih.gov/geo/

Up-regulated or higher (414):
ZNF571, NAMPT, CCDC9B, ANKRD36, MAMLD1, SHISA2, INHBA, LOC100507226, FAM110C, TMEM200A, ZNF492, COXFA4L3, AXL, ZNF236, KCTD9, GPRC5A, PCDH7, PJA2, BAGE4, PLEKHH1, MAFF, TMCC3, ARL5B, BCLAF3, LOC153577,
GCOM1, SETX, MICU3, TBC1D3H, FZD7, BRAF, TMEM87B, PPL, CRIM1, USP9Y, ZNF432, IL18R1, NCEH1, REPS2, ZFP37, HSPA5, PCK2, ACVR1, TCHH, CEMIP2, PPP1R3C, DNAJB9, NIBAN1, ZNF165, IFFO2,
GUSBP3, GRAMD2B, ZBTB41, PFKFB3, HSP90B1, CEMIP, IL6, CHST15, CCNYL1, PDLIM5, CCNA1, EPCAM, TM6SF1, JAZF1, SGMS2, ADAM1A, PPP3R1, MYH9, GFPT1, HNRNPU, FLJ37201, LINC01002, CEP170, PSAT1, FOXD1,
CDK17, KRT75, RASSF8, NPIPB5, NRIP1, GREM1, MFSD6, TNC, SELENOS, KRT18, CXCL2, ATP8B1, SH2B3, LOC401317, COPG2IT1, PEAR1, DIAPH3, KRT81, AGO2, DNAJC3, IKZF2, TNS1, OVOS2P, MAP2K3, HPSE2,
LOC439911, SOX7, NT5E, HBEGF, SERPINB2, TNFAIP3, ALDH1A3, PDIA4, ANKRD12, RSKR, SPHK1, ZNF595, UGDH, BCL2A1, IL11, CAB39, RGMB, LOC100510649, MPZL2, MYL7, ALDH1L2, LINC01448, KRT80, ZFP30, LINC00621,
GARS1, NDRG1, OLR1, SNX9, PTGS2, VEGFA, CDK2AP2, HACE1, SOX9, GOLGB1, MAP3K7CL, ELOVL7, BDNF, CRY1, HMGB3P1, OPTN, LINC00115, DUSP4, N4BP2, BTG1, LOC100289230, RASA2, SERTAD4-AS1, SDF2L1, DAW1,
UGCG, EDN1, CPNE2, ATL1, LOC100507248, NET1, MIR503HG, CRELD2, PIP4P2, EIF5A2, PHGDH, KCNK6, PRPSAP1, CCT6A3P, H2BC12, LOC100289049, LOC285812, ADM, DNAJB11, RNASE4, SEL1L, EPHA2, CSRP1, BCAR3, SPATA18,
LOC100286895, TMEM41B, LENG8, PLPP4, AJAP1, PODXL, IFNL2, SDR16C5, NHS, LOC100129550, ERO1B, NUTM2A-AS1, BACH2, ST3GAL5, LYSMD3, MIR100HG, SELENOK, IL36G, RASD1, NFXL1, MYL9, RGPD8, SLIT2, STYK1, YBX2,
FAM13B, KRT34, KRTAP2-3, CHST2, FNBP1L, NME5, THBD, BMP2, KLRC1, NPTX1, MANF, CLIC4, TENM2, TMEM268, ZNF468, CLK1, KCNS3, PPARD, FEM1C, RGS2, EGR3, C7orf57, NEAT1, PLCB4, HERC2P9,
CHSY1, G0S2, NUS1P3, MAT2A, CAPRIN2, ZFP69, CEP70, GBP1, CLIP2, CSF3, PLCXD2, SEMA4B, CORO6, TMEFF1, LOC100506076, IL13RA2, ALMS1-IT1, IL24, MLPH, TSHZ3, LIF, GOLGA6L5P, EMP1, FAM107B, HS3ST2,
LOC100286909, LOC100506130, DDX60L, FGF2, SLC7A11, LAMP3, FLVCR1, FST, SMURF2, SLC35E4, EPPK1, CTHRC1, STK17A, HAS2, CCDC146, DDHD2, METRNL, PTP4A1, APOLD1, CCL20, NPC1, PLAUR, VLDLR, SLC41A2, TMEM158,
KDM7A, TP53INP2, SLC12A7, EREG, GSAP, EXT1, NUCB2, GPAT3, MIR22HG, RAPH1, LURAP1L, RBM24, GFPT2, PKD1P1, CD55, PHLDA1, IFNE, HNRNPA1L2, CR1L, DKK1, LAMB3, TAF5L, CD160, EVA1C, ZNF702P,
STC2, MTHFD2, NUS1, LOC100510377, PNPLA8, PLAT, DUSP5, RPS6KA3, ZBTB2, TGFB2, GMPPA, SAMD8, LOC338620, LRRCC1, HIVEP1, ADAMTS1, VGLL3, APOBEC3B, AFAP1, NR3C1, FOSL1, DNAJC1, NABP1, HYOU1, RIMKLB,
SNAPC1, SPAG1, TMEM125, CD200, NR4A2, AKAP12, GEM, BNC1, PARP12, STARD4, CXCL1, DUSP5P1, NRBP2, TGFA, GCH1, UAP1, MYADM, NUPR1, RASEF, BBS7, SDC4, ITPRIP, CXCL8, SACS, NAGS,
MID2, SYNE3, LOC100510692, RAI14, TPM4, SOWAHA, SLC35G2, SLC1A4, MYEF2, CEP83, FOS, ITGA2, IFNA5, CD274, CHMP1B, MIR4453HG, CORO2B, AGO3, GLIPR1, LOC100128175, FLJ44896, GLRX, CD83, MAP1B, H2BC12L,
FAM167A, SCARNA15, NIPA1, MAP1LC3B, CXCL3, ZNF204P, HS3ST3A1, ETS1, ZEB1-AS1, PDIK1L, LAMC2, LOXL1-AS1, TWIST2, CREB5, S1PR1, ZNF623, SS18L1, PIGA, CYP20A1, BIRC3, CLDN1, IL1B, CYP24A1, LARP1B, MSANTD2,
SDCBP2, CFAP184, SPOCD1, PIK3CA, SENP6, EPSTI1, RASSF3, JARID2, KIF3A, LOC100130476, DDIT3, SUCO, FAM177A1, HERPUD1

Down-regulated or lower (186):
LINC02899, ZNF883, TXNRD3, DTL, ABTB3, NDC80, FZD10, FLRT3, GPR87, RHOV, MATN2, UBXN8, MIEF2, KRT16, IFI6, GZMM, NCAPH, SPEM1, IFIT1, GPAM, PNRC1, STEAP1B, DENND2B, DCBLD1, DNER,
PLAAT1, ZP2, TNFRSF6B, FAT2, IFRD2, KIF20A, LMNB1, ECSIT, BLMH, LOC729580, TRARG1, BTBD17, POLE2, PTPRZ1, SERPINB3, ZNF750, TMEM117, AURKB, ALG3, ORC1, FABP5, PLA2G4A, PPP3CA-DT, PCOLCE2, LOC100507516,
KLK11, TOMM22, HS6ST2, MRPL34, EFCAB7, CKS2, B3GNT1, GPR20, ALDH16A1, CGB5, CELP, SIGLEC9, TOMM40L, SLC27A4, IFIT3, RFX2, PNPO, SLC16A14, CKMT1A, TUFT1, SDHAF2, DNAJC17, H4C3, CNRIP1, SPRR1B,
ADAT1, TRPM2, DIS3L, EMC6, EEF1AKMT1, ZBTB22, PXN-AS1, YIF1A, GJA1, ATOSA, PRIM1, LOC439951, ADA, SLITRK5, TRIM6, CDC25B, LSM2, TNNI2, CRLF1, SLITRK6, GPATCH3, SPRR1A, EFNA1, NMRAL1, MYBPC3,
ZSWIM9, C15orf61, SFXN2, S100A8, PRICKLE2, AKR1C3, PI3, IGFBP2, HACL1, NUDT1, S100P, PNLIPRP3, NFIL3, GIMAP2, TMEM138, MMP1, TPRG1L, FIRRM, POR, RNF135, SKA1, RELB, INAVA, NCAPG, TMEM141,
ANKRD36B, RAMP2, DLEU1, TTTY14, ANKEF1, FLAD1, PHETA1, PIK3R3, C20orf204, KANK4, TEX264, CHIA, LOC100507636, TACC3, PQBP1, RASA4B, SIGMAR1, FLRT2, MAFIP, PERM1, SLC6A7, EIF4G1, MGC10814, METTL25, KRT1,
ATP10D, FAM117A, KRTDAP, LIN28B, GARIN1A, MTLN, PA2G4, PHB1, AHR, HOXA4, TTK, IFI27, RASA4, UQCC3, CRISPLD1, C14orf93, PFKM, LRIG3, KCNJ12, KLHL13, POLRMT, SCUBE1, GP1BB, NME1, BAG3,
SLC13A5, IMP4, S100A9, SESN1, SMIM29, SPRR3, KIF2C, HJURP, TUBA8, TNFRSF21, CCRL2
